Organism: Homo sapiens
Source: Enrichr library Drug Perturbations from GEO
Set type: genes differentially expressed after treatment with a drug or compound
Resource: http://www.ncbi.nlm.nih.gov/geo/

Up-regulated or higher (303):
A1CF, AARS1, ABCC1, ABHD2, ACSL1, ACSL3, ACSL4, ACSM2A, ACSS2, ACSS3, ACTN1, ACTR2, ACTR3, ADD1, ADI1, ADRM1, AFP, AGMAT, AIG1, AJUBA, AKR1B1, ALB, APOA2, APOB, APOC1,
ARHGEF12, ARL2BP, ARL5A, ARPC1B, ARPC3, ARSB, ASAH1, ATP1A1, ATP1B1, ATP6V0D1, ATP6V1A, AURKB, BANF1, BCL2L1, BCLAF1, BZW1, C1orf115, CABLES2, CCNB1, CCNC, CD59, CDC6, CDK1, CEBPB, CES1,
CGB5, CLDN1, CMIP, CMPK1, COQ10A, COQ10B, CPD, CPE, CRIM1, CS, CSE1L, CSNK1D, CSNK2B, CST3, CTSH, CYP51A1, DAD1, DARS1, DDOST, DDX1, DDX18, DDX21, DDX6, DEK, DLG1,
DNAJA1, DNAJB11, DNAJC8, DPP4, EBPL, EEF1A1, EEF2, EHBP1, EIF4A1, EIF4G2, EIF5AL1, EIF5B, ELOVL5, ENAH, ENY2, EPAS1, ERMP1, FBXO7, FGA, FGB, FGG, FLNB, FN1, FNDC3B, FOXD4L4,
FTH1, FYN, GBE1, GDF15, GK, GMFB, GPAM, GSPT1, GUSBP1, HECTD1, HEG1, HERPUD1, HGD, HIF1A, HLA-A, HLF, HMGN2, HNRNPA1L2, HNRNPA1P33, HSD11B2, HSD17B12, HSP90AA1, HSP90AA2P, HSP90AB1, HSPA8,
HYAL1, IARS1, ID2, IDI1, IL13RA1, IL6ST, IPO7, IRX3, JUND, KIF3B, KPNA2, KRT8, KTN1, LAMC1, LAPTM4A, LAPTM4B, LEO1, LGALS8, LOC100134822, LRPPRC, LRRC8D, LTV1, LYZ, MALAT1, MAPK6,
METAP2, MGAT4A, MIX23, MPC1, MPDU1, MPLKIP, MPV17L, MRPL39, MRPL46, MRPS15, MSL1, MSMO1, MTUS1, NCOA4, NOMO2, NPC1, NRIP1, NSDHL, NUDC, ORM1, ORM2, OXA1L, PAICS, PAPOLA, PARL,
PCNA, PDIA3, PDIA3P1, PDLIM1, PIPOX, PLCXD1, PLK1, PLRG1, PLXNB2, PPA1, PPIA, PPIAL4G, PPP4R3B, PRDX1, PRKAR1A, PSMA1, PSMA4, PSMB4, PSMD1, PSMD14, PSMD2, PSMD3, PSME3, PTBP3, PTPRF,
PXDC1, RAB11B, RAB11FIP4, RAB1A, RAB21, RASGRF2, RASSF4, RBBP4, RHPN2, RNA18S5, RNA28S5, RPL10, RPL13AP20, RPL29, RPL5, RPL8, RPS20, RPS9, RSL1D1, RSPRY1, RTCA, SAA4, SAE1, SARS1, SAT1,
SC5D, SDC4, SEC23A, SEC24B, SEMA7A, SERGEF, SERPINB1, SERPIND1, SERPINE1, SGK1, SGK2, SH3KBP1, SLC13A5, SLC16A6, SLC20A2, SLC23A2, SLC25A15, SLC25A3, SLC25A51, SLC30A1, SLC38A1, SLC38A3, SLC39A7, SLC3A2, SLC7A5,
SLC7A5P1, SMARCB1, SMARCE1, SMG1P5, SNORD116-14, SNORD116-19, SRP14, SRP54, SRSF9, STAM, STOM, STRN3, SUMO1, SUPT20H, TARS1, TF, TFRC, TGFBI, TIA1, TIGD2, TIMP3, TMBIM6, TMED2, TMEFF1, TMEM59,
TNFRSF1A, TOP2A, TP53INP2, TPT1, TPX2, TRIM24, TSKU, TSPAN14, TSPY3, TUBA1C, TUBB, UAP1, UBC, UBD, UGDH, UGT2B4, VDAC3, VMP1, WWTR1, XBP1, XRCC5, YME1L1, YWHAB, YWHAE, ZBTB38,
ZC3H11A, ZNF322, ZNF626

Down-regulated or lower (297):
SLC2A1, SNORA73A, CEMIP2, GMPS, ALDH18A1, ABCC2, CDH2, MANF, DLK1, XRCC6, H2AC18, RNU5E-1, SMG1P3, TMSB10, BAMBI, RPL3, DCBLD1, H2BC14, TUBB4B, RN7SL1, SCGN, SLC6A14, HNRNPD, DPYSL2, PAK1IP1,
HNRNPA1P10, GFPT1, PEG10, THBS1, CERS6, PYGL, HS2ST1, MT2A, HK2, LRP6, RPL38, IGFBP1, GRN, MAL2, SLC43A1, PGM1, SNORA48, TMEM245, TENT5A, ILF2, RPL11, FUBP1, MAGED1, KRT19, BRI3BP,
PSAT1, TJP2, SLC2A2, CCL20, LOC283788, ATP5PO, AP3D1, TFDP1, EPS8, NPAS2, AKR1C3, CNP, MIXL1, RPS15A, FERMT1, OAZ1, UGT2B10, RHOA, SPP1, OSBPL10, TCP1, WDR12, PDIA6, MORF4L1, ECH1,
BOLA2, ARL6IP1, CHDH, PUM1, SEPHS2, ACTG1, SNORD13, LONRF1, PWARSN, CLU, DUSP6, SMARCA1, ANKRD1, SERPINA6, LOC729080, TGFBR3, CYB5B, SLC7A1, TUBG1, MYL6, STT3A, RPS6KA3, ITGA2, PPP1CC, GUCD1,
PNP, CTNND1, FREM1, FOXO3B, CXADR, SLC2A3, NHERF1, SNORD1C, NUTF2, PDIA4, RPS2, NDUFA1, FAM171A1, MDK, SPR, FDFT1, SPTBN1, PLCG2, SLC7A2, TGFBR2, DNAJC10, RNPS1, SCARNA17, RPL13AP5, NUDT4,
ANPEP, SLC1A4, TM4SF1, SEPTIN11, TLCD3A, NFYA, MT1G, FAM169A, HNRNPR, CTSD, JAG1, PAH, RPLP2, CD164, NIP7, RPS14, SEC61B, CCN2, RNU1-28P, UBA2, PKM, GLDC, TOX3, TMX2, PTMA,
SNORD13P3, FXN, RBBP7, GNL3, ALYREF, PLCG1, F8A1, MRPL51, EIF4H, EIF1, TXNIP, FARSA, SP5, NQO1, EIF3L, RACK1, DKC1, KRT18, AGT, ACTB, PRKAB1, FOLH1, RNF43, LPAR6, RPL18A,
SNORA71C, MARCKS, NOP10, FAU, SH3BGRL2, SCARNA5, SPATS2L, DHCR24, H2AC7, SORT1, SRM, H4C3, RPL30, RELN, ALG3, NDC1, DCTPP1, ENC1, CTNNB1, SNORD33, ALG2, SLC20A1, PCYT1B, RPS17, SPTLC3,
SERPINA3, YBX1, PAPSS1, MGME1, SEC61A1, ELF1, ANG, MAT2A, HSPA1B, ODC1, AKIRIN1, SNORA21, CAP1, IVNS1ABP, ROBO1, MYO1B, SAR1A, IGDCC3, CLIC1, RHOU, MYC, TMEM181, PHLDA1, CEMIP, SEM1,
ARHGAP18, RNU2-1, NKD1, TMEM45B, STARD7, RMRP, NACA, CDK6, ATP2B1, SLC39A14, FAT1, S100A10, PAIP2, SSB, MRPL3, GSTT1, UGT2B7, RPN2, HSD17B11, ECHS1, LAMB1, RAB5C, ACO1, TTR, GAPDH,
HSPB1, HSPA5, NME1-NME2, NUDT21, SUB1, NONO, ATP5MG, NFE2L2, CAPRIN1, NDUFS5, RPL35A, CDR2, RPS11, SPRY4, MT1L, IDH1, MIR622, SNORD57, HDGF, DCBLD2, TRIM28, MERTK, RPS16, TSPAN3, MRFAP1,
MT1X, PDPK1, DHRS2, ASH2L, GALM, FABP1, HSDL1, RRBP1, VSNL1, G3BP1, ADGRG6, C5orf15, SLIRP, METTL9, BPIFB2, ABAT, GNA12, MAPK1IP1L, ALDH1B1, RPS28, SNORD104, UBE2D3

Gene list: Triiodothyronine-[13C6] hydrochloride (T3 thyronine) 53442265 human GSE29159 sample 3047
Study: GSE29159
